CPC005 A375 6H-am 281-10.0
Homo sapiens, Enrichr library LINCS L1000 Chem Pert

Set type: genes differentially expressed after treatment with a drug or compound
Resource: https://clue.io/

Up-regulated or higher (45):
PATJ, FGFR2, ATN1, CALHM2, SASH3, BRCA2, BTBD3, PPFIBP1, HSPH1, ATP2A3, BABAM2, HYAL4, VAT1, AOX1, AP2S1, NPM1, TGM1, CHM, FBLN2, APEH, MLEC, CORIN, MNAT1, GBE1, DNAJB4,
NUP85, ETF1, MELK, ASPN, HGF, XIST, KRT12, ESPL1, HBS1L, SYDE1, TP53, DLGAP2, TCF20, UTP25, CEP85, CYP1A1, GOLGA2, POU3F2, PTK2B, COCH

Down-regulated or lower (28):
- ABCG1 (ATP binding cassette subfamily G member 1)
- AKAP1 (A-kinase anchoring protein 1)
- ANKRD26 (ankyrin repeat domain 26)
- ARSD (arylsulfatase D)
- ASF1A (anti-silencing function 1A histone chaperone)
- ATP2B2 (ATPase plasma membrane Ca2+ transporting 2)
- B4GALT7 (beta-1,4-galactosyltransferase 7)
- BEX4 (brain expressed X-linked 4)
- BLVRA (biliverdin reductase A)
- BMP7 (bone morphogenetic protein 7)
- CCL18 (C-C motif chemokine ligand 18)
- CLCN7 (Cl-/H+ antiporter 7)
- CNOT1 (CCR4-NOT transcription complex subunit 1)
- CNPPD1 (cyclin Pas1/PHO80 domain containing 1)
- DOCK6 (dedicator of cytokinesis 6)
- DPYSL4 (dihydropyrimidinase like 4)
- EBF2 (EBF transcription factor 2)
- EPRS1 (glutamyl-prolyl-tRNA synthetase 1)
- ESR1 (estrogen receptor 1)
- MAST2 (microtubule associated serine/threonine kinase 2)
- NALF2 (NALCN channel auxiliary factor 2)
- NOP14-AS1 (NOP14 antisense RNA 1)
- NRP2 (neuropilin 2)
- PGRMC1 (progesterone receptor membrane component 1)
- PPWD1 (peptidylprolyl isomerase domain and WD repeat containing 1)
- RASGRF1 (Ras protein specific guanine nucleotide releasing factor 1)
- SMC4 (structural maintenance of chromosomes 4)
- TOR1A (torsin family 1 member A)
